Organism: Homo sapiens
Source: Enrichr library L1000 Kinase and GPCR Perturbations
Set type: genes differentially expressed after knockdown, knockout, mutation or overexpression of the named gene
Resource: https://clue.io/

Up-regulated or higher (300):
GPR4 PCDHA6 NF2 LDLR ROM1 ZNF471 AANAT NCOR2 FN3K NRIP2 ZC3H7B GALR1 RNF24 ERICH1 THRA RPL3 LIFR TRIP11 DRD4 ZNF440 CDH20 UBTD1 SSTR1 IFNA8 ZNF41
ABO SH2D3C MAP3K7 SIGLEC8 CCZ1 RPL7A ANKS1B PDIA2 OSBPL7 ZNF234 CNGB1 VENTXP1 MAP2K7 ZNF221 OR2F2 PPP4R4 SNX29P2 SSTR5 NTN1 IMPG1 TRIB1 GLRA3 ZNF385D MTSS2 HLA-DRB4
PCDHB17P TUB GPR68 ANKRD36BP2 CPLX2 DNAJC28 P2RY1 ZNF484 TNP2 GRID2 NOVA1 CFTR NAG18 CNOT2 OGG1 RPL7 TOP3B MROH9 TBX1 ATP6V0A2 SCN7A NKX6-1 MINDY2 NFKBIB HCN2
MUL1 SOCS1 CNOT4 POU4F3 RASGRF1 MTAP ITGB1 MEAK7 SYCE1L AGFG1 OR7C1 FOXL1 NR2F6 CFAP46 H4C13 PRX ASIC4 TRIO STAMBPL1 FBXL18 A4GALT SNTB1 VPS53 POLR3E DELEC1
DUX4L8 BPESC1 PLA2R1 CDK13 LOC1720 KCNQ1DN PDE12 NOS3 ABCD2 OTUD7B LATS1 IDS SHH RAB9BP1 ZNF407 ADAMTS8 NR2E3 NMUR1 DNAJB12 PPIA FAM224A MBL1P C10orf95 SIX5 RNMT
PBOV1 ACOXL PHF3 CDC14A ADRA1D CCDC33 LFNG ZIC4 MTM1 PPY2P ANKRD2 FOXC2 KNL1 ASCL2 TMC7 SOX15 ZNF34 PDGFB MAPK8IP3 SLC8A1 VCPIP1 ADAM3A ZNF770 TBC1D22B ZNF355P
OLAH EXOSC1 OGFR GDNF KCNV2 IFNA6 ZNF780B ZNF696 DDI2 SNTG2 RBM26 PCDH1 ZNF292 RORB RO60 PCDHGC3 OSGIN2 CRHR2 NRDE2 ZNF589 ADRA1A ANP32CP PGAM2 TEF GNL1
LOC100287387 WNT8B RBMS2 PTK2B MYO7B TTTY2 HES2 RHO EFNA2 KCNH6 POU3F4 TLL1 USP49 TBC1D2B SCNN1D TIGD6 ZBTB7A STIM1 FDPS THPO PPIEL CRYGC PKD2L2 FGF8 CARD10
RS1 CDKL5 ZC3H3 DRD3 FOXP3 KCNG2 IGH FAM182B CACNA1E RXFP3 IFT54 PPARA CHRNA4 FOXI1 TBR1 EIF5A2 NTN3 DDR1-DT VHL IGHV5-78 FAM131B FUT2 RPL29 GHSR DCC
TRPC3 PLEKHA4 IGSF9B WNT3 RPL34 MYLK3 TAS2R9 NLGN3 ASIC3 PPY GNGT1 CYSLTR1 ZNF613 SEZ6L GAPDH GPR25 GABRG3 PPP4R2 NUS1P3 ACTN3 NIN NOVA2 PNPLA3 TECTA RNF31
ZNF81 KCNH4 CBARP MAGEC3 PCDHGA11 GADD45GIP1 SLC2A11 ARMC8 DCLK2 ZBTB33 UBE3A SLC25A42 ZNF549 CERNA1 RAB35 CEBPB MAPK11 QPCTL SNTB2 RPL6 MLNR ZNF362 LOC57399 DTNB POLR2A
NOP14-AS1 TMEM209 FLJ21369 KRT19P2 RPS15 CEBPZ NECTIN1 RFXAP HOXA6 SKIL RBM34 AKAP8L KRTAP1-3 FKRP CCDC82 PDPK1 NGDN ZFTRAF1 BTC TLX2 HOXD12 TTC9 BTBD7 CNR1 STMN3

Down-regulated or lower (300):
ABCD4, ACOX1, ACRV1, ACSBG2, ADAM12, ADAM18, ADAM20, ADAM22, ADAM29, ADAM30, ADAM5, ADAMTS6, ADCY2, ADGRE3, AIP, AKAP1, ALOX12, APAF1, APOL5, ARHGAP1, ASCL3, ASMTL-AS1, ATG10, AVPR1A, BFSP2,
BMP10, BTNL2, C16orf95, C1orf159, CACNG5, CADM3, CAPN11, CBL, CCDC57, CCDC7, CCIN, CCL7, CCN4, CCR8, CCT8L2, CD207, CD300A, CD80, CEACAM21, CEACAM3, CEACAM4, CEP41, CETN1, CFAP74, CHAT,
CHRNA2, CHRNB3, CLDN14, CLUL1, CNDP2, CNR2, COL19A1, COLEC10, CRADD, CRHR1, CRISP1, CRYGA, CST8, CTAGE1, CTNNA3, CXCR1, CYLC1, CYP2C19, CYP2C9, DHODH, DIPK2B, DKFZP434C153, DLD, DLG3, DRD5,
EFHC2, EFR3B, EMILIN2, FAM162A, FAM66D, FFAR2, FFAR3, FGF16, FGF23, FGF6, FGFR2, FIS1, FLJ20712, FPR2, FSCN3, GABRB2, GABRR2, GAS8-AS1, GBX1, GFM1, GIT2, GJB4, GK2, GML, GNAT2,
GNPTAB, GPATCH4, GPR52, GRIN2B, GRIP2, GRM6, GSN-AS1, GTF2E2, GTPBP1, H2AP, H4C1, HAAO, HCFC1, HCG4B, HCRTR2, HESX1, HFE, HHLA1, HMGB1, HMGN5, HMHB1, HOXC11, HPSE2, HRH3, HRH4,
HS3ST3B1, IFNA10, IFNA14, IFNA21, IFNA4, IFNA7, IGHG1, IL12B, IL19, IL1RAPL2, IL5RA, INE1, KCNA1, KCNE2, KCNJ5, KIAA0319, KIR2DL1, KIR2DS3, KLF15, KLHL28, KRT36, KRT76, KXD1, KYAT1, LCT,
LINC00474, LINC00652, LINC01565, LOC100131510, LOC100131532, LOC100505870, LOC100507164, LOC100507284, LOC441601, LOC80054, LUZP4, LYZL6, MAGEL2, MC2R, MC5R, MDH2, MEPE, MMP27, MPI, MPL, MPP2, MRE11, MS4A5, MTMR8, MTNR1A,
NAA11, NCR1, NCR2, NPY4R, NR6A1, NSUN7, NUP214, ODAD2, ODF1, OPRM1, OR10H3, OR12D3, OR1A1, OR1D2, OR1G1, OR2H1, OR2S2, OR5I1, OR6A2, OR7A17, OR7A5, OR7E19P, OR7E24, P2RX2, PACC1,
PCDHGA9, PCDHGB5, PDE11A, PDHA2, PGK2, PHF7, PHF8, PIGO, PIK3R5, PIN4, PLA2G6, PLAC4, PNP, PPBPP2, PPFIA3, PRAMEF10, PRAMEF12, PRDM5, PRDM9, PRKACG, PROZ, PRPS1L1, PRR34, PRY, PSG11,
PTPRJ, PVT1, RAB40AL, RBPJL, RECQL5, REG1CP, RFX3, RNF17, RPGRIP1L, RPL10A, RPL12, RPS16, RPS2P45, RPS6KA6, RPS7, RRH, SCN10A, SCN11A, SCUBE3, SEC14L5, SETDB1, SGCD, SIGLEC6, SIRPB1, SIRT5,
SLC16A10, SLC24A2, SLC25A30, SLC39A9, SLC5A7, SLC66A3, SLC6A5, SLC7A4, SLCO1A2, SLCO5A1, SMCP, SPAM1, SPIDR, SPIN2A, SPINT3, SPR, STXBP5L, SYDE1, SYT12, TAAR3P, TAF6, TAS2R3, TCP11, TEX13A, TEX41,
TFAP4, TMCO6, TMEM161A, TMEM94, TMPRSS15, TNNI3K, TOM1L2, TPT1, TRIM48, TRPC7, TRPM6, TUBA8, ULK4, URB1, WDR59, WIZ, ZCCHC4, ZFR2, ZKSCAN3, ZNF154, ZNF236, ZNF287, ZNF492, ZNF507, ZPBP

Set: STK10 knockdown 96h MCF7
